Organism: Homo sapiens
Source: Enrichr library LINCS L1000 Chem Pert
Set type: genes differentially expressed after treatment with a drug or compound
Resource: https://clue.io/

Up-regulated or higher (74):
WSB1, ITGB4, EI24, PTMA, EPS8L1, IL22RA1, CYP2C18, BCKDHB, GJD2, ODR4, TM4SF1, CHD5, MFNG, ITGA4, PSMB4, JUN, ATP2B3, PHC1, CLDN18, IQGAP1, AMDHD2, ATP2B1, CHD8, ASCC1, PPFIBP2,
CAPN10, NBR1, NFIB, SRCAP, CLN8, P4HA2, RTF1, ARHGAP33, NTRK2, AHCYL2, NCR3, BBIP1, AFF1, CCND2, EPS8L2, MEIS3P1, CCR1, HNRNPA3, COX7C, LEPR, LMF2, ATXN2L, HBB, HUNK, COCH,
ATP6V0A1, HAX1, IDH3G, CALY, ANXA2P2, GTF2H2B, IGFALS, GNAO1, RTN3, FERMT2, NEU2, NR3C2, MAGOHB, HUS1, ZKSCAN4, ALG12, EPS15, AP3B1, ANXA2P1, KAZALD1, CCNB1, GYG2, LDOC1, CCL17

Down-regulated or lower (73):
- AGK (acylglycerol kinase)
- AP3S2 (adaptor related protein complex 3 subunit sigma 2)
- APEH (acylaminoacyl-peptide hydrolase)
- AQP1 (aquaporin 1 (Colton blood group))
- ARIH2 (ariadne RBR E3 ubiquitin protein ligase 2)
- ARL1 (ARF like GTPase 1)
- ARPC2 (actin related protein 2/3 complex subunit 2)
- ATP2C1 (ATPase secretory pathway Ca2+ transporting 1)
- ATP8B4 (ATPase phospholipid transporting 8B4 (putative))
- ATXN7L1 (ataxin 7 like 1)
- CACNB1 (calcium voltage-gated channel auxiliary subunit beta 1)
- CBR3 (carbonyl reductase 3)
- CCNA1 (cyclin A1)
- CDC42EP2 (CDC42 effector protein 2)
- CDKN1C (cyclin dependent kinase inhibitor 1C)
- CENPC (centromere protein C)
- CENPF (centromere protein F)
- CEP104 (centrosomal protein 104)
- CHI3L1 (chitinase 3 like 1)
- CHIC2 (cysteine rich hydrophobic domain 2)
- CHMP6 (charged multivesicular body protein 6)
- COL9A2 (collagen type IX alpha 2 chain)
- COPB2 (coat protein complex I subunit beta 2)
- CROCC (ciliary rootlet coiled-coil, rootletin)
- CRYZL1 (crystallin zeta like 1)
- CTSD (cathepsin D)
- CYLD (CYLD lysine 63 deubiquitinase)
- DDIT4 (DNA damage inducible transcript 4)
- DKC1 (dyskerin pseudouridine synthase 1)
- DMAC2L (distal membrane arm assembly component 2 like)
- DMP1 (dentin matrix acidic phosphoprotein 1)
- DPP6 (dipeptidyl peptidase like 6)
- DSG2 (desmoglein 2)
- EGFL6 (EGF like domain multiple 6)
- EIF3M (eukaryotic translation initiation factor 3 subunit M)
- EML3 (EMAP like 3)
- FKBP4 (FKBP prolyl isomerase 4)
- FLOT1 (flotillin 1)
- GAD1 (glutamate decarboxylase 1)
- GFER (growth factor, augmenter of liver regeneration)
- GFPT1 (glutamine--fructose-6-phosphate transaminase 1)
- GNA12 (G protein subunit alpha 12)
- GNAS (GNAS complex locus)
- GNPDA1 (glucosamine-6-phosphate deaminase 1)
- GPR65 (G protein-coupled receptor 65)
- HFE (homeostatic iron regulator)
- HLA-DRA (major histocompatibility complex, class II, DR alpha)
- HLF (HLF transcription factor, PAR bZIP family member)
- HOXD10 (homeobox D10)
- HSPH1 (heat shock protein family H (Hsp110) member 1)
- HTATSF1 (HIV-1 Tat specific factor 1)
- IGF2R (insulin like growth factor 2 receptor)
- IGHM (immunoglobulin heavy constant mu)
- IL21R (interleukin 21 receptor)
- IQGAP1 (IQ motif containing GTPase activating protein 1)
- KLHL21 (kelch like family member 21)
- LIPA (lipase A, lysosomal acid type)
- LOC100287483
- MAP2K5 (mitogen-activated protein kinase kinase 5)
- MELK (maternal embryonic leucine zipper kinase)
- NNT (nicotinamide nucleotide transhydrogenase)
- NR3C1 (nuclear receptor subfamily 3 group C member 1)
- NUSAP1 (nucleolar and spindle associated protein 1)
- PFKL (phosphofructokinase, liver type)
- PLPP1 (phospholipid phosphatase 1)
- PRDX6 (peroxiredoxin 6)
- PSMD2 (proteasome 26S subunit ubiquitin receptor, non-ATPase 2)
- PSMG1 (proteasome assembly chaperone 1)
- RBM6 (RNA binding motif protein 6)
- RFX5 (regulatory factor X5)
- SGCB (sarcoglycan beta)
- SLC25A14 (solute carrier family 25 member 14)
- ZNF586 (zinc finger protein 586)

Gene list: CPC006 SW620 6H-BRD-K49371609-0.09
